Gene list: CRCGN009_HEPG2_24H:I16
Species: Homo sapiens
Database: Harmonizome dataset Carcinogenome Chemical Perturbation Carcinogenicity Signatures
Description: 5-(4-{2-[methyl(2-pyridinyl)amino]ethoxy}benzyl)-1,3-thiazolidine-2,4-dione 2.73 um perturbation at 24 h in HEPG2 (Carcinogenome)
Set type: small molecule perturbation
Association: gene-small molecule perturbation associations by differential expression of gene following small molecule perturbation
Measurement: gene expression by L1000 assay

Increased expression (27):
- LCN2 (lipocalin 2)
- MAP7 (microtubule associated protein 7)
- C2CD2 (C2 calcium dependent domain containing 2)
- INPP4B (inositol polyphosphate-4-phosphatase type II B)
- CBR3 (carbonyl reductase 3)
- CARMIL1 (capping protein regulator and myosin 1 linker 1)
- ALDOC (aldolase, fructose-bisphosphate C)
- ABCC5 (ATP binding cassette subfamily C member 5)
- CYCS (cytochrome c, somatic)
- RPL39L (ribosomal protein L39 like)
- UBQLN2 (ubiquilin 2)
- IDE (insulin degrading enzyme)
- CEBPD (CCAAT enhancer binding protein delta)
- PFKL (phosphofructokinase, liver type)
- GSTZ1 (glutathione S-transferase zeta 1)
- SRC (SRC proto-oncogene, non-receptor tyrosine kinase)
- POLG2 (DNA polymerase gamma 2, accessory subunit)
- GPER1 (G protein-coupled estrogen receptor 1)
- NFATC4 (nuclear factor of activated T cells 4)
- ATP11B (ATPase phospholipid transporting 11B (putative))
- SMARCD2 (SWI/SNF related BAF chromatin remodeling complex subunit D2)
- LPAR2 (lysophosphatidic acid receptor 2)
- TIAM1 (TIAM Rac1 associated GEF 1)
- JADE2 (jade family PHD finger 2)
- RPA3 (replication protein A3)
- KLHL9 (kelch like family member 9)
- TYRP1 (tyrosinase related protein 1)

Decreased expression (18):
TLR4, PCNA, LDHD, CSK, HERPUD1, PPP2R3C, IARS2, GNAS, MAPK13, CCNB2, RAI14, TM6SF1, NRIP1, HYOU1, GIMAP4, LPIN2, AICDA, PRPF4
